Organism: Homo sapiens
Source: Harmonizome dataset Carcinogenome Chemical Perturbation Carcinogenicity Signatures
Set type: small molecule perturbation
Association: gene-small molecule perturbation associations by differential expression of gene following small molecule perturbation
Measurement: gene expression by L1000 assay

Increased expression (43):
NUDT9, LCN2, UBQLN2, BACE2, LAGE3, PPARG, HERC6, GSTZ1, SNAP25, INTS3, GPATCH8, RXYLT1, SLC75A1, NFATC4, IKBKE, ALOX12B, GPER1, EGF, CCNF, LOC124906748, TIAM1, PAGR1, BLOC1S1, CHN1, POP7,
KRT2, EZH2, BATF3, NLRX1, PLA2G3, UBR7, CD40, CTSL, TGM5, HLA-DRA, GNGT2, TIMM17B, BTG1, NPFFR1, TSC22D4, MLLT11, APOD, SCCPDH

Decreased expression (24):
ZNF586, OXA1L, IARS2, NT5DC2, TLR4, CCNB2, LDHD, HSD17B11, PCCB, GNAS, PCNA, RRP12, CCNB1, CASP7, ST6GALNAC2, SOAT2, SLC7A5, SMPDL3B, SLC12A6, ASAP2, CHEK1, MAP4K4, FXN, RBM34

Set: CRCGN014_HEPG2_3H:F09
cyclohexanone 41.6 um perturbation at 3 h in HEPG2 (Carcinogenome)
